Organism: Mus musculus
Source: Enrichr library Gene Perturbations from GEO
Set type: genes differentially expressed after knockdown, knockout, mutation or overexpression of the named gene
Resource: http://www.ncbi.nlm.nih.gov/geo/

Up-regulated or higher (230):
1200015M12Rik, 2300002M23Rik, 3930401B19Rik, Abcb1b, Acta2, Actg1, Actg2, Adipoq, Ahsp, Akr1b7, Akr1c18, Alad, Aldh1a2, Alox12b, Anxa1, Anxa2, Anxa3, Anxa8, Aox4, Aqp8, Arln, Atp1b1, Atp5pf, Atp6ap1, Atp6ap2,
Atp6v1g1, B2m, Bambi, BC100530, Bex1, Bglap2, Bnip3, C1qbp, C3, Ca3, Calm2, Cdc50b, Cdh1, Ces2b, Cmpk1, Cnfn, Cnn1, Cnn3, Cox5b, Cox6a1, Crabp1, Crabp2, Ctla2a, Ctla2b, Ctsb,
Cuzd1, Cyc1, Cyp4f39, Ddx3y, Degs1, Dgat2, Dmkn, E430024C06RIK, Efemp1, Egln3, Eif2s3y, Eif3k, Elmod1, Elovl1, Emb, Errfi1, Evpl, F3, Fau, Fdps, Fetub, Fgfbp1, Fos, Gapdh, Gm10268,
Gm10335, Gm10709, Gm16374, Gm4076, Gm5805, Gm6788, Gng12, Gng4, Gpi1, Gpr15lg, Gpx3, Gsta4, Gsto1, Guca2b, H2-L, H2bc13, H2bc4, Hacl2, Hadh, Havcr1, Hba-a2, Hbb-b1, Hbb-y, Hebp1, Hopx,
Hsd11b1, Hsd11b2, Hspb1, Htra1, Ier3, Ifi30, Igfbp2, Kap, Kif21a, Klk1, Krt1, Krt10, Krt15, Krt18, Krt19, Krt4, Krt6a, Krt77, Krt8, Krtap13, Krtap13-20, Krtap13-21, Krtdap, Lad1, Lce3c,
Lce3f, Lgals6, Lgalsl, LOC100044627, LOC630855, Lypd5, Lyz1, Lyz2, Mal, Mboat2, Mcfd2, Mdh2, Mid1ip1, Mknk2, Mpzl2, Mt2, Myl9, Napsa, Ndufa13, Nfkbia, Niban2, Nop10, Odc1, Orm1, Pcbp1,
Pfn1, Pls3, Pnp, Ppl, Ppp1r3b, Prap1, Prl8a2, Psapl1, Psca, Ptma, Ptn, Rab9, Rbbp7, Rgcc, Rnaset2b, Rnf149, Rnf39, Rpl10, Rpl12, Rpl23, Rpl23a, Rpl26, Rpl27a, Rpl3, Rpl31-ps12,
Rpl37a, Rpl8, Rpl9, Rps11, Rps17, Rps18, Rps18-ps6, Rps2, Rps26, Rps28, Rps29, Rps3a1, Rps6-ps4, Rpsa, S100a11, S100a6, Sar1b, Scd2, Scel, Sdc4, Sdr16c6, Sfrp4, Sftpd, Sgk1, Sgms2,
Spp1, Slc2a1, Slc2a3, Smagp, Acat2, Spink12, Spint2, Sprr3, Sqle, Srgn, Sult1d1, Tacstd2, Tagln, Teddm3, Tfpi2, Tgfb2, Tgm2, Tlcd3a, Tma7, Tmem41a, Tmsb4x, Tnni1, Tpm2, Trim2, Txn1,
Ubb-ps, Uba52, Uqcrc2, Vdac1, Vgll3

Down-regulated or lower (369):
Cwc22, Eef1g, Vim, Zfand6, Gm8225, Hsp90b1, Rad21, Chsy1, Atp5pb, Pcna, Lce1i, Lgals3, Ly6d, Ptch1, Rps12-ps24, Ubc, Cd24a, Rpl19, Serpinb6a, Lce1c, Ranbp1, Gjb2, Gm14419, Rps23, Tceal7,
Elob, Ube2d3, Tmem45a, Peg3, Erh, Itm2a, Psat1, Prdx5, Blmh, Gm10269, Thy1, Dsg1a, Stfa2l1, Npm1, Aspn, Aqp1, Hnrnpk, Snrpe, Col5a2, Mylpf, Pf4, Kpna2, Krt5, Ywhaq, Ivl,
Serpinb1a, Cpa3, Pla2g2f, Klk8, Col5a1, Usp39, Fads2b, Kprp, Tpsb2, Hnrnpa3, Cyb5r4, Rbmxl1, Idh1, H1f0, Tnnc2, Phf5a, Magoh, Prpf8, Ppib, Gm3150, Agpat5, Rpl36al, Rpl36a, Adh1, Myl1,
Set, Psmc5, Loricrin, Lsm4, Gm9790, Col6a3, Gm2223, Ndufb10, Klk7, Tex264, Krt13, Sec13, Swi5, Ifrd1, Nedd4, Pmp22, Mtm1, GM19865, Eno3, 9630010G10Rik, Ecm1, Col1a1, Anxa9, Uqcrh, H3f3a,
Rab5a, Serpinb3c, Rpl27, Lgals7, Ccnd1, Rpl22, C1qtnf3, Prxl2b, Srsf3, Il36rn, Tmcc3, Hspa8, Gm6402, Ube2e3, Ndufa2, Il36b, Cst6, Jpt1, Penk, Bgn, Atp6v1c2, Ctnnb1, Trim29, Arf4, Lxn,
Npl, Rpl7, Ezh2, Flg, Cacybp, Eif2s3x, Asprv1, Ppp1ca, Fstl1, Edf1, Sfrp2, Cct5, Serpinb5, Atp1b4, Lgals1, Copb2, Dpt, Nt5c3, Ptges3, Gm13363, Cnih1, Pkp1, LOC100503721, Btc, Casp14,
Atp13a4, Tpm4, Rpl35a, Cav1, Csta1, Atp5mc3, Cnbp, Trps1, Hmox1, Sdcbp2, Mlf2, Rps25, Lce1h, Lum, Nlrp10, Hal, Rpl28, Sprr2a1, H3f3b, Atp5mf, Cltc, U2af1, Urah, Eln, Gltp,
Rpl41, Tmem256, Pfdn6, Gm10221, S100a16, Itih5, Krt23, Rnf11, Hspd1, Itprid2, Psma2, Mfap5, Stmn1, Ctnnbip1, Ndufa1, Eif5, Lce1a1, Calm1, GM20253, Emp3, Hrnr, Ppic, Acta1, Sprr1b, Oser1,
Mki67, Gm11847, Rps10, Zfp706, Hnrnpf, H19, Hbb-b2, Fgd5, Lce1a2, Tceal9, Ndufs6, Gm8096, Calml3, Olfml3, Psmd12, Serf2, Psmc4, IL1F9, Col1a2, Maged1, Tdh, Cysrt1, Krt79, Skp1, Egfl6,
Bpifc, Cma1, Actr3, Eif3i, Eef1b2, Pcolce, Pof1b, Nme1, Arhgap24, Lce1b, Ppia, Rcn3, Gpx4, Tmco1, Kplce, Slc39a2, Cnot6, Anxa5, Gpc3, Ckm, Cst3, Myh8, Itgb1bp2, Serpinf1, Postn,
Gm12191, Ppa1, Ssna1, Tuba4a, Ywhae, Copz1, Gm94, Gstp1, Selenok, Tmsb10, Cct2, Psmb7, Krt14, Rpl34, Crct1, Gm19579, Ggct, Fkbp9, Hmgb1, Uqcr11, Psmb4, Agtr2, Yod1, Ftl2-ps, Cthrc1,
Gramd1c, Xist, Ubl3, Mcm4, Gm5526, Sdr16c5, Tubb2a, Atp5f1e, Oat, Dapl1, Ywhah, Nrdc, Fam25a, Hdc, Psmd6, Il18, Timm23, Gm13430, Cdh11, Rpn1, Gnb1, Ptgr1, Akap12, Dsc1, Ero1a,
Prim1, Mrc1, Fabp5, Actb, Wif1, Cdsn, Hnrnpa0, Lce1m, Rnf225, Calm4, Ssrp1, Rplp1, Nsun2, Exosc7, Alas2, Gpx1, Gas5, GM3601, Atp5f1d, Rps27a, H3f5, Col3a1, Tnnt3, Marcks, Ndufc1,
Lypd3, Gja1, Sprr1a, Mrps18c, Btf3, Stfa3, Park7, Wfdc5, Dek, Rps9, Hmox2, Serpinb12, Pcbp2, Glrx, Cdc42, Sec61g, Cbfb, Serpina12, Pbdc1, Tmem131, Col6a2, Psmd14, Phgdh, Rpl13a, Serpinb2,
Gdi2, Lce1d, Tmem123, Oaz1, Capza1, Tuba1a, GM19558, Hnrnpab, Prmt1, Bmp2, Polr2l, Ddx3x, Serpinh1, Serpinb3a, Klk5, Cox6c, BC094435, Ndufs5, Rpl11

Set: Tfap2c KD mouse GSE10175 sample 1498
Study: GSE10175
